# BRD-K31912990_-666_A375_6.0_h_10.0_um

Organism: Homo sapiens
Source: Harmonizome dataset LINCS L1000 CMAP Signatures of Differentially Expressed Genes for Small Molecules
Set type: small molecule perturbation
Association: gene-small molecule associations by differential expression of gene following small molecule perturbation
Measurement: gene expression by L1000 assay

Increased expression (71):
- HMGCS1 (3-hydroxy-3-methylglutaryl-CoA synthase 1)
- TXNIP (thioredoxin interacting protein)
- HERPUD1 (homocysteine inducible ER protein with ubiquitin like domain 1)
- ARHGEF2 (Rho/Rac guanine nucleotide exchange factor 2)
- DNAJB9 (DnaJ heat shock protein family (Hsp40) member B9)
- JCHAIN (joining chain of multimeric IgA and IgM)
- HSP90B1 (heat shock protein 90 beta family member 1)
- ASNS (asparagine synthetase (glutamine-hydrolyzing))
- CALU (calumenin)
- UGDH (UDP-glucose 6-dehydrogenase)
- CCR7 (C-C motif chemokine receptor 7)
- CALR (calreticulin)
- PDGFRL (platelet derived growth factor receptor like)
- CDK2AP2 (cyclin dependent kinase 2 associated protein 2)
- GDF15 (growth differentiation factor 15)
- IRS2 (insulin receptor substrate 2)
- BZW2 (basic leucine zipper and W2 domains 2)
- FAM114A1 (family with sequence similarity 114 member A1)
- EDEM1 (ER degradation enhancing alpha-mannosidase like protein 1)
- HSPA5 (heat shock protein family A (Hsp70) member 5)
- GLRX (glutaredoxin)
- MBNL2 (muscleblind like splicing regulator 2)
- SLC2A6 (solute carrier family 2 member 6)
- TNFAIP8 (TNF alpha induced protein 8)
- SEC61G (SEC61 translocon subunit gamma)
- CPM (carboxypeptidase M)
- F3 (coagulation factor III, tissue factor)
- CDKN1A (cyclin dependent kinase inhibitor 1A)
- BTG2 (BTG anti-proliferation factor 2)
- SDF2L1 (stromal cell derived factor 2 like 1)
- INSIG1 (insulin induced gene 1)
- ARMCX1 (armadillo repeat containing X-linked 1)
- TNNT1 (troponin T1, slow skeletal type)
- WARS1 (tryptophanyl-tRNA synthetase 1)
- SLC19A2 (solute carrier family 19 member 2)
- XBP1 (X-box binding protein 1)
- PDIA4 (protein disulfide isomerase family A member 4)
- ACBD3 (acyl-CoA binding domain containing 3)
- CRELD2 (CRELD disulfide isomerase 2)
- VEGFA (vascular endothelial growth factor A)
- SEL1L (SEL1L adaptor subunit of SYVN1 ubiquitin ligase)
- SEC24A (SEC24 homolog A, COPII component)
- ACKR3 (atypical chemokine receptor 3)
- SQLE (squalene epoxidase)
- KDELR3 (KDEL endoplasmic reticulum protein retention receptor 3)
- PDIA3 (protein disulfide isomerase family A member 3)
- TNFAIP2 (TNF alpha induced protein 2)
- FKBP11 (FKBP prolyl isomerase 11)
- SCD (stearoyl-CoA desaturase)
- ALDH6A1 (aldehyde dehydrogenase 6 family member A1)
- STK26 (serine/threonine kinase 26)
- LDLR (low density lipoprotein receptor)
- NUCB2 (nucleobindin 2)
- TIMM22 (translocase of inner mitochondrial membrane 22)
- HYOU1 (hypoxia up-regulated 1)
- FADS1 (fatty acid desaturase 1)
- MANF (mesencephalic astrocyte derived neurotrophic factor)
- MSMO1 (methylsterol monooxygenase 1)
- GFPT1 (glutamine--fructose-6-phosphate transaminase 1)
- CITED2 (Cbp/p300 interacting transactivator with ED-rich tail 2)
- DDIT3 (DNA damage inducible transcript 3)
- ARMCX3 (armadillo repeat containing X-linked 3)
- ATP2B1 (ATPase plasma membrane Ca2+ transporting 1)
- AARS1 (alanyl-tRNA synthetase 1)
- PPIB (peptidylprolyl isomerase B)
- HLA-DQA1 (major histocompatibility complex, class II, DQ alpha 1)
- SLC1A1 (solute carrier family 1 member 1)
- HMGCR (3-hydroxy-3-methylglutaryl-CoA reductase)
- HMOX1 (heme oxygenase 1)
- SEC24D (SEC24 homolog D, COPII component)
- PGGHG (protein-glucosylgalactosylhydroxylysine glucosidase)

Decreased expression (28):
DPYSL3, TPM1, LAPTM4B, PRKD3, GRB14, ADD3, CD24, F2RL1, CCND1, MAB21L2, AREG, S100A7, GRWD1, MAP1B, OLFM4, NAT1, TUBB2A, GJA1, ATG3, SELENOP, IGFBP7, S100A10, CXADR, COL1A1, CADM1,
TSPAN8, AKR1C2, SCG2
